Pitavastatin (Calcium)_HS-578T
Homo sapiens, Harmonizome dataset Tahoe Therapeutics Tahoe 100M Perturbation Atlas

Pitavastatin (Calcium) perturbation in HS-578T cell line (Tahoe Therapeutics)

Set type: drug perturbation
Association: gene-drug perturbation associations by differential expression of gene following drug perturbation
Measurement: gene expression by RNA-seq

Increased expression (100):
MYH9, CXCL8, HSP90AB1, PLEC, STC1, PPP1R15A, TNIP1, KLF7, MSN, RPL3, MT2A, HSPA8, ANGPTL4, YWHAH, EZR, KLF6, HMGCS1, RHOB, SOD2, HNRNPA1, CSF1, ATP2B4, NFE2L1, UAP1, MBOAT2,
TPM3, ANXA1, RPSA, H1-4, SLC20A1, MYL6, IER2, TNS1, HAS2, SMAD3, HSP90AA1, NAMPT, SEPTIN9, RPS12, ARRDC3, RPS2, INSIG1, SPSB1, RCN1, CNOT12, PLAUR, CDKN2A, TPI1, FLNB, EHBP1L1,
KLF3, RPS18, IGSF9B, FLOT1, ANKRD36, CTNNB1, RFFL, GRB10, HNRNPA2B1, IL6, DIAPH1, FOSL2, OSBPL3, GPRC5A, PPP2R1A, SHB, RNF19B, BRD2, RPL13A, SET, NPM1, SQLE, STK38L, RIPK2, RPS15A,
ITPR3, H1-2, ELOVL5, AKAP13, RHOA, RRM2, NUMA1, CEMIP, PLXNA1, TPR, RPL21, IL1B, BCL6, FDFT1, TMA7, PTMA, IQGAP3, CDC25B, KRT14, SCD, TGM2, ANP32B, YWHAG, ACSS2, GPAT3

Decreased expression (100):
IGFBP3, FN1, COL1A1, COL6A3, GAPDH, COL1A2, HSPA5, VIM, NDRG1, SPARC, CDH13, TGFBI, ASPH, FBN1, HSP90B1, LOX, EXT1, NKAIN3, SPOCK1, SERPINE1, TPM4, COL5A1, LOXL2, VCAN, SEMA5A,
PSD3, PLOD2, ZBTB20, ACTG1, PABPC1, GLIS3, CANX, HMGA2, DCBLD2, CALD1, TRIO, TRPS1, PDE10A, DPYD, LIMS1, LTBP1, LMAN1, IER3, TMEM158, MARCKS, CALU, TFPI, PDE4D, F3, RBMS3,
CALR, ASAP1, ADAMTS6, NRP1, NALF1, P4HB, LPP, UBC, HLA-B, SMYD3, OSMR, COL6A1, GOLGA4, RUNX1, IL6ST, RRBP1, ANXA2, P4HA2, PTK2, MTDH, TTC3, GNB1, EGFR, CD44, COL6A2,
SDC2, WWTR1, MYO10, VCL, MAGI2, MAP4, DOCK5, TPM1, ITPR1, ZBTB38, RICTOR, TM4SF1, BNIP3L, COL3A1, OXR1, BNC2, GBE1, ZFAND3, AHNAK, SLC5A3, GOLGB1, MAP1B, CADM1, ITGA5, PXDN
